# Remodeling Inactivates Neural Coding GSE83253 3

Organism: Mus musculus
Source: Enrichr library RNAseq Automatic GEO Signatures Mouse
Set type: genes differentially expressed between conditions of a GEO RNA-seq study

Up-regulated or higher (250):
Egr4, Ppp2r5b, Numbl, Nlgn2, Cyp46a1, Trp53inp2, Fos, Arl8a, Zfp467, Npas4, Vps37d, Agap2, Pou3f1, Dbp, Mnt, Zfp703, Eno2, Sf3b4, Tlcd3b, Dusp1, Rnf44, Rnf122, Ly6m, Wasf1, Pou3f3,
Pianp, Plppr2, Cbfa2t3, Dact3, Ctdsp1, Nrep, Efna2, Brsk1, Agap3, Krtcap2, Tsc22d4, Ypel3, Ei24, Marcks, Setd1b, Klf2, Camk2n2, Pnrc1, Sf3a2, Gng3, Gm5537, Pabpc1, H1f10, Btg1, Kifc2,
Emc10, Trnp1, GM20678, Rab4b, Lrfn1, Zfp385c, Eif4a1, Lmtk3, Fam219a, Shank3, Mbd6, Zfp36l1, Kdelr1, Atn1, Rfng, Kdm6b, Psenen, Clcf1, Hrh3, Nr2e1, Kmt2e, Bcorl1, Jund, Atxn2l, Wbp11,
Midn, Sorbs3, Map3k10, Hnrnpa0, Efnb3, Pom121, Phf21b, Blcap, Hoxc9, Tma7, Glmp, Wbp2, Slc17a7, Ripor1, Slc25a23, Tle5, Pim2, Lhx1, Fbrs, Gpr137, Hdac7, Tmem151b, Maz, Lypla2, Mknk2,
Gsk3a, Arf5, Neurod2, Cacng7, Pprc1, Bcl9, Fam171a2, Syn1, Samd14, Syt3, Samd1, Rgs3, Vamp2, Zfp385a, Dnm1, Ache, Sobp, Prr12, Cygb, Ddr1, Ctdnep1, Med25, Polr2a, Pet100, Fau,
Crtc2, Jph4, Prr36, Nherf1, Dusp8, mt-Nd4, Tspan31, Marchf9, BC005537, Otud1, Tob1, Arf3, Wiz, Dcaf12, Aph1a, B4galt2, Rusc1, Barhl1, R3hdm4, Btg2, Mark2, Gm45234, Cntfr, Septin3, Eif5a,
Shank1, Atf5, Msi1, Slc6a8, Srcin1, GM26602, Zdhhc18, Usp2, Adnp, Fam53c, Sox12, BC029722, Gm14681, Nova2, Cdk5r2, Scrt1, Vasp, Ptms, Nfix, Plekhh3, Gm21988, Col26a1, Tmem259, Ssbp4, Cpeb2,
Srsf2, Mospd3, Tob2, Elavl3, Rtl8a, Cnih2, Lingo1, Per1, Pde4a, Camk2n1, Dlgap3, Erf, Ackr1, Tbkbp1, Rnf10, Cacng2, Zbtb7a, Phlda1, Glcci1, Trim8, Pcdhga8, Tmem108, Zyx, Nckap5l, Atp1b2,
Ankrd34a, Zdhhc9, Prr14, Ttyh3, Grin2d, Kcnc3, Ccnk, Erg28, Slc22a17, Atp6-ps, Gm13889, Phf1, Ubald1, Nr4a1, Clip3, Whrn, Kctd17, Mlf2, Klf16, Epn1, 2310061I04Rik, Pygo2, Tnrc18, Dlg4, Atxn7l3b,
mt-Nd6, mt-Atp8, Egr1, Lpcat4, Insyn1, Atp6v1g2, Ppp1r14b, Khsrp, Atxn7l3, Rarg, Proser1, Bcl9l, Srf, Zmiz2, Camta2, Alkbh5, Rnf187, Marcksl1, Tmem145, Lrrc17, Prrt2, Pou2f2, Rab11b, Nfic, Smad7

Down-regulated or lower (250):
6430548M08Rik, Abcb7, Acot11, Acot7, Actb, Acvr1c, Adamts3, Adcy9, Add3, Afdn, Agtpbp1, Ahnak, Anapc4, Ankrd26, Ap2m1-ps, Ap3d1, Arfgap2, Arfgef3, Arl3, Asns, Atp2b1, Azi2, Bicd2, Bpnt1, Btbd8,
Cacnb4, Cadps2, Canx, Cct3, Cct5, Cct7, Cdc123, Cdh18, Cdh7, Cdk17, Chmp2a, Cnbp, Cnr1, Copb2, Cox5b-ps, Crim1, Ctnnb1, Ctnnbl1, Dbi, Ddx41, Ddx50, Dhx30, Dio2, Dnajc3, Dpm3,
Dync1h1, Eef1a1, Eif2ak3, Eif3d, Eif3i, Eif4a-ps4, Eif4a2, Emc7, Epha3, Eprs1, Exoc3, Exoc4, Fahd1, Fam184a, Far1, Fbxo3, Fbxw11, Fem1a, Fez2, Fh1, Frem2, Gabrb2, Galnt7, Galnt9, Gapvd1,
Ggact, Gm10123, Gm10401, Gm12191, Gm12715, Gm12928, Gm14494, Gm14519, Gm15427, Gm15429, Gm2026, GM20425, Gm2223, Gm28035, Gm38356, Gm4149, Gm4202, GM42416, Gm44790, Gm45062, Gm4617, Gm5763, Gm6483, Gm6863, Gm7336,
Gm8797, Gps1, Grcc10, Grm3, Gucy1b1, Hectd1, Herpud1, Hsp90b1, Hspa4l, Hspa5, Hspa8, Hycc2, Inpp4b, Ipo5, Itpk1, Itpr1, Jakmip2, Jrk, Kdm4b, Kif21a, Klhl2, Lamtor2, Lars2, Lcmt2, Lrpap1,
Lrpprc, Lrrk2, Fez1, Map2k6, Map3k4, Map4k3, Mcc, Megf10, Mertk, Mgst3, Micos10, Mif, Mpdz, Mpzl3, Mrip-ps, Mrps25, Mrps33, Mtrnr2l7, Myo10, Myt1l, Nampt, Nbas, Nckap1, Ncoa7, Ndufa6,
Ndufa9, Ndufs8, Neb, Nipsnap2, Nphs1, Nsun2, Nwd1, Osbpl8, Otud7a, Paip2, Pank4, Pdia4, Pdia6, Pds5b, Pfdn5, Pfkp, Pgk1, Plcxd3, Pmm1, Pms1, Polr2e, Ppp1r21, Prex2, Prpf8, Psd3,
Psmc3, Ptprk, Pyurf, Rab11b-ps2, Rab5a, Rapgef2, Rapgef4, Rdx, Reps2, Ric3, Rnf19a, Rnf7, RP23-145I16.3, RP24-84J11.1, Rpl10, Rpl26, Rpl27-ps3, Rpl28-ps1, Rpl37rt, Rpl38, Rps10, Rps12, Rpsa, Scn1a, Sdf2l1,
Selenoo, Serpini1, Sgsm3, Sipa1l2, Slc8a1, Smcr8, Smim15, Smu1, Snapc5, Snrnp200, Snx29, Sptbn1, Stxbp5l, Syne2, Tars1, Tbcb, Tenm1, Tfip11, Tnks2, Ttc19, Tubb4b, Ubb, Ubc, Uba52, Uqcrc1,
Usp15, Usp47, Vps13a, Vwa8, Wdr1, Xbp1, Xpo4, Yif1a, Yju2, Zbed6, Zbtb18, Zbtb35, Zbtb40, Zdhhc17, Zfp106, Zfp128, Zfp143, Zfp148, Zfp180, Zfp27, Zfp292, Zfp507, Zfp612, Zfp619, Zfp715

Study: GSE83253
